GSE197342 2 V 0 BERBERINE MOUSE
Mus musculus, Enrichr library RummaGEO DrugPerturbations 2025

Study: GSE197342
Set type: genes differentially expressed after treatment with a drug or compound
Resource: https://rummageo.com/

Up-regulated or higher (179):
6430548M08Rik, Acadl, Acod1, Actr2, Adgrf1, Adora2b, Agps, Ankdd1b, Ankrd50, APOBEC3H, Apol6, Aqp5, Arf4, B3galt5, B4galnt1, Bak1, Baz1a, Bhmt2, Ca8, Capg, Ccr2, Cd14, Cd274, Cd38, Cd47,
Cers3, Chrd, Clec4e, Cpne3, Csf3, Ctsc, Cyba, Ddah1, Dhrs9, Dmbt1, Dmgdh, Dnah12, Drd3, Dtx3l, Duox2, Duoxa2, Efhd2, Lbp, Epop, Ero1a, Fpr1, Fut2, Galnt12, Gch1, Gml,
Gmppb, Gsdmd, Herc6, Hgfac, Hk2, Hspa12a, Ido1, Ifit2, Igf2bp1, Il18bp, Il1a, Il1b, Il4ra, Il6, Irf7, Isg15, Isx, Itga3, Itga6, Kcnk6, Kctd5, Kirrel2, Krt36, Krt6a, Krt84,
Krtap3-1, Lama1, Lgals3bp, Lgals9, Lgsn, Lpgat1, Ltb4r1, Ltf, Ly6e, Marcksl1, Lpcat4, Mcub, Mfsd2a, Mif, Mlkl, Mmp28, Myot, Nckap5, Ncoa7, Nfkbiz, Nlrc5, Nod2, Nos2, Cnp, Nsf,
Nus1, Oas3, Osmr, Parp14, Parp9, Pfkfb3, Pglyrp1, Plet1, Ppp1r1c, Prdm1, Prr13, Prss22, Psma1, Psmb8, Psmb9, Ptk6, Ptp4a1, Rab32, Rab8b, Rbm3, Rel, Retnlb, Ripk3, Rnf19b, Rrbp1,
Rsad2, S100a8, Sbno2, Sec61g, Selp, Sema6b, Sema6d, Serpine1, Sidt1, Gda, Slc49a4, Slc5a9, Slpi, Smad4, Snx10, Socs3, Xdh, Spag16, Spink6, Sppl2a, Stat1, Stat3, Stk40, Tac1, Tap1,
Tc2n, Thpo, Tifa, Tinagl1, Tlr2, Tmc5, Tmem184c, Tmem212, Tmem253, Tmsb10, Tnf, Tnfrsf1b, Tpm3, Trafd1, Trem1, Trim10, Trim15, Trim40, Uba7, Ubd, Ube2l6, Unc13d, Usp18, Wars1, Xaf1,
Ybx1, Zc3h12a, Zc3hav1, Zdhhc13

Down-regulated or lower (107):
Fbxo32 Ogn Igfbp3 Slc16a12 Casq2 Clec14a Fkbp9 Tenm4 Sgtb St6galnac2 Fgfr3 Sun2 Hexb Exosc6 Dgkg Pdzd7 Slc20a1 Nyap1 Ankrd29 Acot6 Ctse Crip1 Tbx6 Ankrd40 Hdac11
Efhd1 Rftn2 Lgr5 KIAA1755 Sh3bgr Sult2b1 Pck1 Chpt1 Hdac6 Dpyd Cacna2d2 Tspan33 Crim1 Map3k13 H1f0 Ano2 Myh2 Itih2 Rnf32 Nxpe2 Slc37a2 Tppp Cish S100g Ephx1
Mcl1 Pdxk Ank3 Tmem38a Cys1 Map6d1 Sfxn3 Phospho1 Zfp629 Pm20d1 Slc35e3 Slc16a9 Sycn Ttpa Dio1 Entrep1 Eno3 Dennd5b Rcan2 Gpam Fat2 Cdh26 Aldob Clec2l Ppp1r1a
Pyroxd2 Arl4d Maob Vit Ckm Cela1 Shisa2 Slc26a2 Reep6 Wdtc1 Mfap4 C1qtnf3 Aldh3a1 Hpn Hunk Slco2b1 Alb Cttnbp2 Fut9 Cimap1b Cables1 Wfdc2 Plbd1 Xirp1 Kazald1
Mme Sowahc Pfn4 Smpx Sptbn2 Afm Gata2
